Organism: Mus musculus
Source: Enrichr library HDSigDB Mouse 2021
Set type: gene signatures collected for Huntington's disease research
Resource: https://www.hdinhd.org/

Genes (191):
Nfkbia, Tubgcp4, Slc30a2, Adarb1, Gpr141, Hdc, Nr1i3, Tent5b, Slc5a3, Synj2, Mcf2l, Klf15, Fam107a, Per1, Mgat4a, Opn5, Rbm8a2, Fgfr3, Bcl2l1, Slc35a4, Cttnbp2nl, Prickle3, Lamp5, P4ha1, Tmem252,
Tob2, Scamp3, Aox1, Cebpb, Hsp90aa1, Rnf144b, Foxo1, Spsb1, Cnksr3, Tmem229b, Ddit4, Stc1, Ankrd34a, Gfi1, Aldh1b1, Aff1, Tsc22d3, Ppp1r3c, Hspe1-rs1, Nt5dc1, Tyrp1, Usp2, Rbm42, Hspa1a, Agap2,
Atoh8, Wnt1, Ctdspl, Arl4d, Slc10a6, Lrrc8a, Hspa1l, Kcna5, Hhipl1, Dedd2, Swt1, Kcng1, Tph1, Nudt18, Adamts15, Dnajb1, Musk, Enc1, Oprl1, Xpnpep3, Vsig2, Cacnb4, Mboat7, Ell2, Mn1,
Osmr, Dio3, Arhgap25, E2f7, Il1r1, Hmox1, Myo16, Dnaja1, Cpn1, Maff, Pid1, Tgm2, Noct, Hspa1b, Map3k6, Tmc4, Foxf1, Pim3, Abi3, Angpt2, Slc7a8, Nr4a3, Tmed8, Sorbs3, Nle1,
Slc25a33, Lpin3, Faap100, Wbp1l, Lin7a, F10, Slc1a1, Cxcr2, Stc2, Myzap, Umodl1, Atp2c1, Plxna2, Zfp36, Rapgef5, Nedd4l, Apbb3, Bag3, Gadd45a, Arrdc3, Adora2b, Midn, Mc1r, Scn2b, Tmem33,
Hspd1, Drc11l, Slc7a5, Dnajb6, Stpg2, Lrch1, Bhlha9, Hsph1, Snrk, Stard3, Sh2b3, Gramd1b, Astn1, Slc43a3, Slc22a4, S1pr1, Slc9a1, Sema7a, Rin3, Hormad2, Hspb1, Dnaja4, Dennd3, Slc25a25, Irf8,
Klhl38, Arrdc2, Cimap1d, Ucp3, Gcnt1, Unc45b, Ercc5, Cebpd, Btbd16, Sash1, A4galt, Tiparp, Pnmt, Lrrc58, Errfi1, Acer2, Nfkbiz, Cnpy4, Stip1, Pawr, Hspa4l, Sema6b, Drc12, Actr5, Sik1,
Ovol1, Sox4, Adgrg1, Dclre1b, Pde4d, Castor1, Ccdc110, Acvr1b, Kcnk1, Ncf1, Lnx1, Gadd45g, Tinagl1, Slc37a2, Usp54, Rab33a

Gene set: Genes Up-Regulated Upon Heat Shock In Quadriceps Of WT Mice GSE95602
Study: GSE95602
